Gene set: WB-4101
Species: Homo sapiens
Database: Enrichr library LINCS L1000 Chem Pert Consensus Sigs
Set type: genes differentially expressed after treatment with a drug or compound
Resource: https://maayanlab.cloud/sigcom-lincs/#/Download

Up-regulated or higher (247):
RRAGD, PDGFRA, TOX3, TRAPPC8, PRSS23, PGM1, LRP8, ANXA11, MCF2L, PIP4K2C, KAT6A, GAREM1, SLC61A1, TFF1, ACP2, POLD4, TALDO1, POU2AF1, GNB5, DSC2, ARHGEF2, PPIE, ZNF124, LAPTM4B, SORD,
AKAP7, E2F5, PRKCB, MED24, NUDT4, CNPY2, RRAGC, PSMD3, ID1, ADIRF, CRYAB, GSTP1, SFRP4, BTG3, NDUFA3, HECTD4, TFF3, CPSF4, CST3, PCSK1N, CHST12, MUC5AC, ZNF629, F13A1, BAMBI,
TSPYL5, PMP22, PCK2, TCF4, ABCC4, ZBTB5, IRS2, UBE2S, PLCG2, PCDH9, CD38, IGFBP2, CCL13, GPX7, NCAM1, ZNF430, IL1R1, LDHB, SLC24A3, AEBP1, TNFAIP6, FKBP11, ST7, AKR1C3, SIDT2,
COL14A1, SPON1, STK26, TSPAN1, RAB11FIP1, AIM2, AGR2, XBP1, SLC2A1, NBAS, MAP3K8, EGFL6, PLAGL2, HTR2B, ADAMTS5, STK24, MMP12, PIP5K1B, TMEM164, ENTPD3, ITGBL1, TMBIM1, HIC2, AREG, SLC44A4,
ALOX5, ADAM28, ME3, PGR, BCL7B, LY75, ITGA2B, UCHL1, MAGED1, TSC22D3, ZBED1, FKBP1B, ELF5, MSANTD2, GPX2, KIF1B, HOXA1, FGFR3, FAM149A, CH25H, NFAT5, PFN2, ALDH18A1, DDHD2, ARG2,
SASH1, MYCL, DNAJB12, SOX4, FAM171A1, UPK1B, DNAJB1, HDDC2, MAVS, GDF15, CLCN3, PIK3R1, BHLHE41, LXN, HGSNAT, PHLPP1, ERCC5, MTCH2, DAPK1, CYFIP2, RPS6KA5, RAD9A, IRS1, SPP1, CUX1,
KRCC1, MYCBP2, TLE4, PSMD11, LAMC2, SAXO6, TBC1D16, POLD2, FUCA1, ZBTB16, PANK2, BPIFA1, NUP133, GCNT1, BAZ2B, FOXG1, CASC3, PLPP1, NMB, SETDB1, WIF1, NPY1R, MCM7, CHMP6, WBP1L,
MTMR4, PLTP, GPX3, CLDN10, RAB9A, COCH, TGFBR3, COMP, SLC7A11, GZMB, CEBPA, GALNT12, ELF4, SETD5, DHRS11, WIPF2, WIPI1, DDIT4, SLC35E3, ZCCHC24, NT5E, VCAN, PKD2, LEF1, GALNT1,
ARFGAP2, RASA4, BASP1, ASXL2, GPNMB, SCUBE2, ADGRG2, HEY1, PRELP, FAXDC2, FRMD4B, CCL18, GREB1, KMT5B, EPS8, MSX1, SLC1A4, LRRC15, TCN1, CHD8, WT1, SMAD1, MLXIP, GAS1, ATP10A,
GATAD1, SLC7A8, ADA, CLDN3, HS3ST1, SQOR, LRBA, ZNF768, ANKMY2, CD14, PDZD8, KYAT3, RBBP8, MYO5C, ARL4A, KYNU, ENPP1, HDLBP, USP20, NOTCH2, FOXO1, THOC2

Down-regulated or lower (248):
AADAC, ABCA8, ACOX2, ACSL1, ACTA1, ACTC1, ACTG2, ACTR3, ALDH1A3, ALDH3B2, ANGPT2, ANKRD49, ANXA1, APOBEC3B, APOE, AQP3, ARF3, ARHGAP29, ARHGDIB, ARNT2, ASCC3, ASS1, ATG3, ATP1A2, AXL,
AZGP1, BCAT1, BCHE, BCL3, BHMT, BSG, C1QBP, CALD1, CALML3, CALML5, CAMSAP2, CAV1, CAV2, CD164, CD4, CD44, CD93, CDH19, CELSR1, CETN3, CHAC1, CHRM3, CNBP, CNN3, CNPY3,
CNTNAP2, COL1A1, COL1A2, COL3A1, COL4A1, COL4A2, COL6A1, COL6A2, COL6A3, COTL1, CRABP2, CXCL10, CXCL14, CYB5A, CYB5R2, CYP4B1, DCAF16, DDX3X, DIO1, DKK1, DSC1, DUSP6, ECM1, EFHD2, EIF2S3,
EIF5A, ELOVL4, ERBB3, EXT1, F12, FABP5, FABP7, FAM234B, FANCL, FAR2, FBN2, FERMT2, FGL2, FKBP1A, FLG, FN1, FOXF1, FST, FSTL1, FYB1, G0S2, GABRE, GADD45A, GAL, GAP43,
GATM, GGT1, GJA1, GLIPR1, GLOD4, GNG12, GREM1, GSTA1, HLA-DQA1, HLF, HNRNPA2B1, HNRNPH1, HOPX, HSD17B6, HSPA9, ICAM1, IFI6, IFIT1, IFITM1, IFITM2, IFITM3, IGFBP4, IGFBP5, IGFBP6, IL13RA2,
IL6ST, INSM1, ISL1, ITGB1, ITPRID2, JUNB, KCNK3, KCTD12, KDM6B, KRT19, KRT23, KRT81, L1CAM, LGALS1, LIMCH1, LMO4, LOXL2, LUM, LYZ, MAGEA1, MAL, MCAM, MGST2, MMP11, MPHOSPH6,
MSN, MTRR, MYBPC1, NDFIP1, NEFH, NEFM, NES, NOL3, NREP, NUDT15, OLFML2A, P3H2, PDZD2, PEG10, PGK1, PHKA1, PIP, PLAAT3, PLAT, PLK2, PLS3, PNISR, PON3, POSTN, PRKACA,
PRR15L, PSMD5, PTPRK, PVALB, PXDN, RAB11A, RAP1A, RAPGEF5, RARA, RBM39, RCAN2, REEP1, RELB, RFTN1, RGS1, RGS4, RGS5, RIN2, RPIA, RTN2, S100A7, S100A8, S100A9, SAMD4A, SCARB2,
SCG2, SCG5, SCGB1D2, SCGB2A2, SCPEP1, SERHL2, SERPINB2, SGCE, SH3BGRL, SH3TC1, SLC12A2, SLC16A2, SLC2A4RG, SMPDL3A, SPARCL1, SPRY2, SPRY4, SRGN, SRP9, STAB1, STK10, SUN1, SUPV3L1, SUSD4, TAGLN2,
TES, TFAP2A, TFRC, TGFB1, THBS1, TM4SF1, TNFAIP2, TNFSF10, TRA2B, TSN, TSPAN7, TTN, TXNL4B, TYMP, UFM1, UGT2B28, UPB1, VASP, VCAM1, VEGFA, VIM, VNN1, VNN2
